Organism: Homo sapiens
Source: Enrichr library LINCS L1000 Chem Pert
Set type: genes differentially expressed after treatment with a drug or compound
Resource: https://clue.io/

Up-regulated or higher (61):
GUSBP3, HMG20B, RETREG1, ATF3, MATN2, TPP1, GSTA4, SOCS2, ARHGAP29, COLEC12, MVP, IDH1, TIPARP, FIS1, SFTPB, INPP5F, AHR, PRAF2, SFTPC, DMBT1, PYCARD, XIST, STK26, CCL2, CDKN2C,
SLC1A4, TNS3, HLA-DMA, CD93, SFTPD, MID1, EIF5A, UCP2, TAF10, SLC34A2, SCAND1, SOX4, RRP12, PLEKHB1, NR4A2, BBOX1, UQCR10, SLC67A1, IGFBP2, MINDY1, TMT1A, LYST, ARMCX2, SFTPA2, MTMR11,
ST6GALNAC5, UBA7, TCTA, S100A4, CLCN3, BEX4, SERPINB9, LGALS3BP, PRSS23, C4BPA, CAVIN3

Down-regulated or lower (51):
- AMIGO2 (adhesion molecule with Ig like domain 2)
- BPHL (biphenyl hydrolase like)
- CA12 (carbonic anhydrase 12)
- CALB1 (calbindin 1)
- CCDC86 (coiled-coil domain containing 86)
- CCNB1IP1 (cyclin B1 interacting protein 1)
- CDC20 (cell division cycle 20)
- CHERP (calcium homeostasis endoplasmic reticulum protein)
- CLPX (caseinolytic mitochondrial matrix peptidase chaperone subunit X)
- COL6A1 (collagen type VI alpha 1 chain)
- CXCL1 (C-X-C motif chemokine ligand 1)
- CXCL3 (C-X-C motif chemokine ligand 3)
- CXCL8 (C-X-C motif chemokine ligand 8)
- DSP (desmoplakin)
- ELK3 (ETS transcription factor ELK3)
- FKBP11 (FKBP prolyl isomerase 11)
- FOSL1 (FOS like 1, AP-1 transcription factor subunit)
- FSCN1 (fascin actin-bundling protein 1)
- GCH1 (GTP cyclohydrolase 1)
- GEM (GTP binding protein overexpressed in skeletal muscle)
- GNG11 (G protein subunit gamma 11)
- GRWD1 (glutamate rich WD repeat containing 1)
- H2BC8 (H2B clustered histone 8)
- HSP90AA1 (heat shock protein 90 alpha family class A member 1)
- HSPA8 (heat shock protein family A (Hsp70) member 8)
- HSPH1 (heat shock protein family H (Hsp110) member 1)
- IGF1R (insulin like growth factor 1 receptor)
- IGFBP4 (insulin like growth factor binding protein 4)
- IL1R2 (interleukin 1 receptor type 2)
- KIT (KIT proto-oncogene, receptor tyrosine kinase)
- LAMB1 (laminin subunit beta 1)
- MMP9 (matrix metallopeptidase 9)
- NFIB (nuclear factor I B)
- NRN1 (neuritin 1)
- PARP2 (poly(ADP-ribose) polymerase 2)
- PCNA (proliferating cell nuclear antigen)
- PDLIM5 (PDZ and LIM domain 5)
- PI3 (peptidase inhibitor 3)
- PLAUR (plasminogen activator, urokinase receptor)
- PLOD2 (procollagen-lysine,2-oxoglutarate 5-dioxygenase 2)
- S100A7 (S100 calcium binding protein A7)
- S100A9 (S100 calcium binding protein A9)
- SFRP1 (secreted frizzled related protein 1)
- SNRPB (small nuclear ribonucleoprotein polypeptides B and B1)
- SPRR3 (small proline rich protein 3)
- STC1 (stanniocalcin 1)
- TCERG1 (transcription elongation regulator 1)
- TFPI2 (tissue factor pathway inhibitor 2)
- UAP1 (UDP-N-acetylglucosamine pyrophosphorylase 1)
- UBE2C (ubiquitin conjugating enzyme E2 C)
- ZNF91 (zinc finger protein 91)

Gene list: LJP009 A375 24H-GW-5074-10
